# BRD-A01593789_CHLORMADINONE ACETATE_VCAP_24.0_h_10.0_um

Organism: Homo sapiens
Source: Harmonizome dataset LINCS L1000 CMAP Signatures of Differentially Expressed Genes for Small Molecules
Set type: small molecule perturbation
Association: gene-small molecule associations by differential expression of gene following small molecule perturbation
Measurement: gene expression by L1000 assay

Increased expression (17):
- 1060P11.3
- ABAT (4-aminobutyrate aminotransferase)
- AIM2 (absent in melanoma 2)
- ASAH1 (N-acylsphingosine amidohydrolase 1)
- ATP6V1D (ATPase H+ transporting V1 subunit D)
- CRISPLD2 (cysteine rich secretory protein LCCL domain containing 2)
- CXCL12 (C-X-C motif chemokine ligand 12)
- FOXO4 (forkhead box O4)
- HOMER2 (homer scaffold protein 2)
- KRT81 (keratin 81)
- RBM47 (RNA binding motif protein 47)
- RRAGD (Ras related GTP binding D)
- SERINC5 (serine incorporator 5)
- SERPINA3 (serpin family A member 3)
- SLC26A2 (solute carrier family 26 member 2)
- SYNE3 (spectrin repeat containing nuclear envelope family member 3)
- TXNIP (thioredoxin interacting protein)

Decreased expression (30):
- ALOX5AP (arachidonate 5-lipoxygenase activating protein)
- BIRC5 (baculoviral IAP repeat containing 5)
- C1QA (complement C1q A chain)
- CCNA2 (cyclin A2)
- CDC25B (cell division cycle 25B)
- CDK1 (cyclin dependent kinase 1)
- CDK6 (cyclin dependent kinase 6)
- CHST1 (carbohydrate sulfotransferase 1)
- CX3CR1 (C-X3-C motif chemokine receptor 1)
- EEF1D (eukaryotic translation elongation factor 1 delta)
- FABP5 (fatty acid binding protein 5)
- GRWD1 (glutamate rich WD repeat containing 1)
- HMGB2 (high mobility group box 2)
- HSPD1 (heat shock protein family D (Hsp60) member 1)
- KIF20A (kinesin family member 20A)
- KIF2C (kinesin family member 2C)
- MELK (maternal embryonic leucine zipper kinase)
- MYC (MYC proto-oncogene, bHLH transcription factor)
- NOP56 (NOP56 ribonucleoprotein)
- PRC1 (protein regulator of cytokinesis 1)
- PTGER4 (prostaglandin E receptor 4)
- PTTG1 (PTTG1 regulator of sister chromatid separation, securin)
- RGCC (regulator of cell cycle)
- RPS4Y1 (ribosomal protein S4 Y-linked 1)
- RRM2 (ribonucleotide reductase regulatory subunit M2)
- SOX11 (SRY-box transcription factor 11)
- ST7 (suppression of tumorigenicity 7)
- STMN1 (stathmin 1)
- SYBU (syntabulin)
- UBE2C (ubiquitin conjugating enzyme E2 C)
